Set: LGALS9
Species: Homo sapiens
Database: Harmonizome dataset LINCS L1000 CMAP CRISPR Knockout Consensus Signatures
Description: lectin, galactoside-binding, soluble, 9. The galectins are a family of beta-galactoside-binding proteins implicated in modulating cell-cell and cell-matrix interactions. The protein encoded by this gene is an S-type lectin. It is overexpressed in Hodgkin's disease tissue and might participate in the interaction between the H&RS cells with their surrounding cells and might thus play a role in the pathogenesis of this disease and/or its associated immunodeficiency. Multiple alternatively spliced transcript variants have been found for this gene. [provided by RefSeq, Jul 2008] (NCBI Entrez Gene Database, 3965)
Link: https://ncbi.nlm.nih.gov/gene/3965
Set type: gene perturbation
Association: gene-gene associations by differential expression of gene A following perturbation of gene B
Measurement: gene expression by L1000 assay

Increased expression (250):
SSBP2, RPS4Y1, PLCB1, PPP1R3C, TSPYL5, IGFBP5, RRS1, SPRED2, H1-0, CEP15, IGFBP2, EEF1A2, RAD23B, ALCAM, RNF167, FKBP1B, DLK1, SLC6A8, RPS6KA2, PRPF4, SLC7A8, C1orf115, HSD11B1, ZBTB18, MT1G,
SDC2, AKAP12, DES, GATM, MYBL1, FLNA, MGP, PRUNE2, NTRK2, CXCL12, FGF13, SCG5, CHRDL1, AGRN, PCP4, TMSB15A, NCAM1, ZFP36L1, MYBPC1, TBC1D9, ALDH1A2, IDH2, CSGALNACT1, PON2, ANPEP,
JCHAIN, CTSH, TNNC2, PLPP3, TNS1, H2AC25, CHI3L1, YWHAE, FBP1, SIRT3, MRTFB, NDP, ACTC1, GARS1, NUCB1, GSPT2, PBXIP1, GRAMD1C, ARMCX2, NETO2, CRIP2, RASGRP1, NIBAN1, LEPR, CTSZ,
PCSK1N, ARID4A, RAB20, RTN2, LYZ, CCL22, PCLO, IARS2, CHST2, SIAH2, TADA2A, DCXR, NOTCH3, NES, GSTT1, SFRP1, CD1B, ARNT2, HNRNPA0, EFEMP1, PTGS2, ID4, MT1M, MICU2, ARL4A,
TSPAN7, CDC42, EIF5A, PHLDA1, BIRC3, MME, HYOU1, FABP7, TRIB3, WNT5A, GRINA, ACTA1, H1-10, NLGN4X, MDK, PLIN2, AQP9, SPTSSA, NFATC3, EHHADH, CST3, TUBA1A, SLC3A1, FABP6, C1orf54,
MT1F, FGF2, UGP2, MT1E, ACAT2, MBD1, LMNB1, SOBP, MFHAS1, TMEM106B, ETHE1, CEP57, GSTM3, IFI30, MT1H, SLC4A4, CRYM, CD1C, PLA2G4A, GUK1, CD40, MB, DGKZ, WIF1, EPAS1,
PCCA, SERHL2, CSRP3, CTSK, RNF187, FHIT, PTPRE, TCEAL1, LAMP3, PLBD1, SLC5A6, NCOA1, SLC16A1, SKIC8, RAG1, TMEM38B, FSD1, HILPDA, SERP1, FKBP4, POU2AF1, DPYSL2, LGALS3, CPQ, NUDT11,
DIRAS3, LRIG1, RAPSN, CEP68, MT1HL1, IL2RG, FRY, CALB1, TERF2, CYRIA, CLIP3, ARPP21, CYB5A, OBI1, LCP1, NRGN, MLF2, FZD6, PITPNC1, MRPS28, P4HB, PRKCSH, MSMO1, KYAT3, MOXD1,
ST13, TRIM28, SH3BGRL, CLEC10A, LY75, CRYBG1, TARP, TAF15, DHX40, TCEA1, SCN3A, ANO3, TEAD4, CTSS, FGL2, DRAM1, BNIP3, ARF5, LAMP1, IL17RB, VKORC1, CADM1, QKI, ERBB4, VAPB,
ARL8B, PPP2R1A, ARB2A, POLE3, SF3B4, STAG3, TCIM, ITPR1, ACP3, TCL1B, DDN, ZEB1, FHL1, RLN2, PPP2R3A, BCL2L1, PDE4A, MAOA, MYH2, MAOB, METRN, TMT1A, SLN, TOR3A, CD1E

Decreased expression (249):
GNAS, MAP7, IFI27, SLPI, COG7, AKR1C2, TIMM22, CXCL8, SNAI2, NPIPB3, CXADR, SCGB2A1, ASS1, COL10A1, S100A8, LRRC15, CLEC2B, THBS2, ASPN, KRT17, TCN1, MBL2, AKR1C1, PLXNC1, IFI44L,
HSPA6, BTG3, PAK1, PSMA7, KRT5, PERP, WT1, MMP1, LAMB1, GATA6, TNFSF10, RSAD2, PLAAT3, S100A9, TENT5A, ADAM28, S100A2, ADM, HSPA1A, GADD45A, EGFL6, TIMP3, IFIT3, TRIM29, MIR22HG,
PIEZO2, TGFBR2, CEL, AAMDC, AEBP1, NXN, GAPDH, NID2, ENPP1, COL5A2, COL11A1, IKBKE, EPYC, JAG1, CALD1, MARCKS, NOTCH2NLA, CST1, ZNF160, SELENOP, RGS1, C3, OLR1, COL5A1, KLRK1,
GNAI1, ATP8B1, PLAU, IFIT1, SKAP2, CDH11, LRP8, SCGB2A2, CSAD, NUAK1, LAPTM4B, PLPP2, MXRA5, MYO1B, KLF6, SERPINB2, MUC5B, ANTXR1, TAP1, POLR2D, DSP, COX7A2, DMTF1, MAST4, STX3,
AKR1B10, OAS1, LGALS3BP, SERPINB5, CD69, MFAP5, PLAT, GOLGA8H, PI3, IL18, ZNF721, DKFZP586I1420, GBP1, PCLAF, CBX1, MEIS1, THBS1, CLNS1A, LGALS13, TBCA, POSTN, FN1, MGST3, KRT6A, CXCL10,
KLF4, ANXA3, JMJD1C, IL6R, C21orf91, SERPINF1, NPR3, PRNP, OASL, ASPA, GUSBP3, F2RL1, NTM, TOX3, NEAT1, RPS27L, PCNA, SLC20A1, ALG8, RSRC2, GALNT3, CX3CR1, CALB2, CLIC4, TSPAN3,
AHNAK2, STK10, OAS3, DKK1, ELOB, SPINK2, ZNF652, ATP9A, JPT2, TDO2, PPFIA1, NAV3, TXLNA, AKR1B1, CREB3L1, CAPN3, PNN, EPCAM, UPK1B, SLCO1B3, SMC1A, PHACTR2, CLTB, EPB41L3, LGR4,
RIN2, PRTN3, PLK2, GTF2H3, SMURF1, BPIFA1, CEACAM5, H3-3B, FABP5, ATP5F1E, NNMT, SOWAHC, ANXA1, DIP2A, DDIT3, PMAIP1, AKR1C3, HMGN3, FNDC3B, TM4SF1, SLCO2B1, HPGDS, TCTA, NDUFB1, MPDZ,
FRS2, MYC, CSTB, BAG1, UCKL1, SLC27A2, S100A7, ASXL2, RGS16, KRT14, S100P, CXCL11, CXCL14, MYH10, WSB1, HMOX1, SCAF4, RBL2, PRSS23, SIGLEC1, PLXNA1, RABGAP1L, TMPRSS4, COMP, TJP2,
COL1A1, GZMA, CCNA2, XIC, CASP2, AKAP9, KLK6, EPHA2, YBX1, SERPINA5, COX6A1, CNPY3, SRSF5, ARL6IP5, TMEM230, RSF1, IGFBP1, GZMK, MAF, PKD1P1, DCBLD2, S100A10, PSCA, JMJD6
